Organism: Homo sapiens
Source: Enrichr library LINCS L1000 Chem Pert
Set type: genes differentially expressed after treatment with a drug or compound
Resource: https://clue.io/

Up-regulated or higher (82):
- IL22RA1 (interleukin 22 receptor subunit alpha 1)
- TRIB3 (tribbles pseudokinase 3)
- IL13RA1 (interleukin 13 receptor subunit alpha 1)
- CTRB2 (chymotrypsinogen B2)
- BMP8A (bone morphogenetic protein 8a)
- CRHR1 (corticotropin releasing hormone receptor 1)
- SPR (sepiapterin reductase)
- HNRNPD (heterogeneous nuclear ribonucleoprotein D)
- PKLR (pyruvate kinase L/R)
- IL1B (interleukin 1 beta)
- RPIA (ribose 5-phosphate isomerase A)
- NOTCH2 (notch receptor 2)
- SPICE1 (spindle and centriole associated protein 1)
- C2CD5 (C2 calcium dependent domain containing 5)
- ERLIN1 (ER lipid raft associated 1)
- AMPD1 (adenosine monophosphate deaminase 1)
- NR2F6 (nuclear receptor subfamily 2 group F member 6)
- GTSE1 (G2 and S-phase expressed 1)
- JUN (Jun proto-oncogene, AP-1 transcription factor subunit)
- CASKIN2 (CASK interacting protein 2)
- CLEC11A (C-type lectin domain containing 11A)
- CDCA4 (cell division cycle associated 4)
- SLC27A3 (solute carrier family 27 member 3)
- ABI2 (abl interactor 2)
- CA14 (carbonic anhydrase 14)
- HFE (homeostatic iron regulator)
- TG (thyroglobulin)
- RRP8 (ribosomal RNA processing 8)
- GRID2 (glutamate ionotropic receptor delta type subunit 2)
- CNTFR (ciliary neurotrophic factor receptor)
- IL16 (interleukin 16)
- DRD2 (dopamine receptor D2)
- RSU1 (Ras suppressor protein 1)
- REEP4 (receptor accessory protein 4)
- DPT (dermatopontin)
- FBXO9 (F-box protein 9)
- RARB (retinoic acid receptor beta)
- ITGB3 (integrin subunit beta 3)
- CBLL1 (Cbl proto-oncogene like 1)
- PPP2R5D (protein phosphatase 2 regulatory subunit B'delta)
- NOC2L (NOC2 like nucleolar associated transcriptional repressor)
- ARFGEF2 (ARF guanine nucleotide exchange factor 2)
- COQ8A (coenzyme Q8A)
- ST3GAL6 (ST3 beta-galactoside alpha-2,3-sialyltransferase 6)
- EI24 (EI24 autophagy associated transmembrane protein)
- CCNF (cyclin F)
- S100A13 (S100 calcium binding protein A13)
- CHRNA9 (cholinergic receptor nicotinic alpha 9 subunit)
- PNLIPRP2 (pancreatic lipase related protein 2 (gene/pseudogene))
- DYNC2LI1 (dynein cytoplasmic 2 light intermediate chain 1)
- GNAO1 (G protein subunit alpha o1)
- ADH5 (alcohol dehydrogenase 5 (class III), chi polypeptide)
- RAD50 (RAD50 double strand break repair protein)
- EYA2 (EYA transcriptional coactivator and phosphatase 2)
- PPARG (peroxisome proliferator activated receptor gamma)
- RPAP1 (RNA polymerase II associated protein 1)
- CLN3 (CLN3 lysosomal/endosomal transmembrane protein, battenin)
- FAM234B (family with sequence similarity 234 member B)
- DSE (dermatan sulfate epimerase)
- FKBP1A (FKBP prolyl isomerase 1A)
- NPBWR2 (neuropeptides B and W receptor 2)
- MAIP1 (matrix AAA peptidase interacting protein 1)
- PHC1 (polyhomeotic homolog 1)
- ACHE (acetylcholinesterase (Yt blood group))
- STXBP2 (syntaxin binding protein 2)
- NPEPL1 (aminopeptidase like 1)
- GABBR2 (gamma-aminobutyric acid type B receptor subunit 2)
- CDHR1 (cadherin related family member 1)
- ADCY2 (adenylate cyclase 2)
- RBM15B (RNA binding motif protein 15B)
- ZNF83 (zinc finger protein 83)
- CCL25 (C-C motif chemokine ligand 25)
- TAF1A (TATA-box binding protein associated factor, RNA polymerase I subunit A)
- ZRSR2 (zinc finger CCCH-type, RNA binding motif and serine/arginine rich 2)
- CYP2W1 (cytochrome P450 family 2 subfamily W member 1)
- NPAS1 (neuronal PAS domain protein 1)
- ASRGL1 (asparaginase and isoaspartyl peptidase 1)
- IGFBP1 (insulin like growth factor binding protein 1)
- PMPCA (peptidase, mitochondrial processing subunit alpha)
- NOX1 (NADPH oxidase 1)
- ACD (ACD shelterin complex subunit and telomerase recruitment factor)
- ZNF821 (zinc finger protein 821)

Down-regulated or lower (81):
- ABCA5 (ATP binding cassette subfamily A member 5)
- ABCA6 (ATP binding cassette subfamily A member 6)
- ABR (ABR activator of RhoGEF and GTPase)
- ADAM17 (ADAM metallopeptidase domain 17)
- AMPH (amphiphysin)
- ANKRA2 (ankyrin repeat family A member 2)
- ANXA11 (annexin A11)
- AP1M2 (adaptor related protein complex 1 subunit mu 2)
- AQP1 (aquaporin 1 (Colton blood group))
- ARHGAP28 (Rho GTPase activating protein 28)
- ATP2A3 (ATPase sarcoplasmic/endoplasmic reticulum Ca2+ transporting 3)
- BRD3OS (BRD3 opposite strand)
- BSPRY (B-box and SPRY domain containing)
- C6orf62 (chromosome 6 open reading frame 62)
- CA12 (carbonic anhydrase 12)
- CACNB2 (calcium voltage-gated channel auxiliary subunit beta 2)
- CALD1 (caldesmon 1)
- CAPN10 (calpain 10)
- CATSPERG (catsper channel auxiliary subunit gamma)
- CAV1 (caveolin 1)
- CCNB1 (cyclin B1)
- CCR9 (C-C motif chemokine receptor 9)
- CDC40 (cell division cycle 40)
- CENPC (centromere protein C)
- CHD8 (chromodomain helicase DNA binding protein 8)
- CNIH1 (cornichon family member 1)
- COA3 (cytochrome c oxidase assembly factor 3)
- COX7C (cytochrome c oxidase subunit 7C)
- CTBS (chitobiase)
- CUL3 (cullin 3)
- CYLD (CYLD lysine 63 deubiquitinase)
- CYP1A1 (cytochrome P450 family 1 subfamily A member 1)
- DAXX (death domain associated protein)
- DBP (D-box binding PAR bZIP transcription factor)
- DNAJC1 (DnaJ heat shock protein family (Hsp40) member C1)
- DNAJC22 (DnaJ heat shock protein family (Hsp40) member C22)
- DNAJC4 (DnaJ heat shock protein family (Hsp40) member C4)
- DOCK6 (dedicator of cytokinesis 6)
- DSCC1 (DNA replication and sister chromatid cohesion 1)
- DTNA (dystrobrevin alpha)
- EEF1D (eukaryotic translation elongation factor 1 delta)
- EFCAB11 (EF-hand calcium binding domain 11)
- ELAC1 (elaC ribonuclease Z 1)
- EML3 (EMAP like 3)
- EPAS1 (endothelial PAS domain protein 1)
- FAM131B (family with sequence similarity 131 member B)
- FAM13A (family with sequence similarity 13 member A)
- FOXC2 (forkhead box C2)
- GAPDH (glyceraldehyde-3-phosphate dehydrogenase)
- HADHA (hydroxyacyl-CoA dehydrogenase trifunctional multienzyme complex subunit alpha)
- HCG4B (HLA complex group 4B)
- HFE (homeostatic iron regulator)
- HLF (HLF transcription factor, PAR bZIP family member)
- HNRNPR (heterogeneous nuclear ribonucleoprotein R)
- HSPA8 (heat shock protein family A (Hsp70) member 8)
- IFT74 (intraflagellar transport 74)
- IPO9 (importin 9)
- ITIH4 (inter-alpha-trypsin inhibitor heavy chain 4)
- KCNK10 (potassium two pore domain channel subfamily K member 10)
- KLF3-AS1 (KLF3 antisense RNA 1)
- KLHL21 (kelch like family member 21)
- LPGAT1 (lysophosphatidylglycerol acyltransferase 1)
- NCAPD2 (non-SMC condensin I complex subunit D2)
- NMT1 (N-myristoyltransferase 1)
- NPR2 (natriuretic peptide receptor 2)
- NREP (neuronal regeneration related protein)
- P4HTM (prolyl 4-hydroxylase, transmembrane)
- PLD1 (phospholipase D1)
- POP4 (POP4 ribonuclease P/MRP subunit)
- PPP2R2D (protein phosphatase 2 regulatory subunit Bdelta)
- PRDM16 (PR/SET domain 16)
- PRPF18 (pre-mRNA processing factor 18)
- REEP5 (receptor accessory protein 5)
- RGS10 (regulator of G protein signaling 10)
- SPDL1 (spindle apparatus coiled-coil protein 1)
- TIMM9 (translocase of inner mitochondrial membrane 9)
- TSC22D3 (TSC22 domain family member 3)
- UBE3B (ubiquitin protein ligase E3B)
- ZNF10 (zinc finger protein 10)
- ZSCAN18 (zinc finger and SCAN domain containing 18)
- ZSCAN2 (zinc finger and SCAN domain containing 2)

Gene list: CPC006 AGS 6H-BRD-K56343971-10.0
